BRD-K95976153_-666_HT29_6.0_h_10.0_um
Homo sapiens, Harmonizome dataset LINCS L1000 CMAP Signatures of Differentially Expressed Genes for Small Molecules

Set type: small molecule perturbation
Association: gene-small molecule associations by differential expression of gene following small molecule perturbation
Measurement: gene expression by L1000 assay

Increased expression (40):
FHL1 MSMO1 PLPP3 DDIT4 SLC7A11 SQLE FADS2 1060P11.3 NSDHL FADS1 CDK2AP2 ETV1 ASNS FDPS SPARC MANF WIPI1 LTF HSPA6 TRIB3 CYP51A1 TSC22D3 DNAJB9 ATF3 SDF2L1
CKAP4 CETN2 HMGCS1 PDIA5 HSP90B1 ACSL3 DHCR7 VCAN BZW2 HMGCR CELF2 NUPR1 GLRX NEAT1 TIMP3

Decreased expression (9):
- CXCL12 (C-X-C motif chemokine ligand 12)
- FABP5 (fatty acid binding protein 5)
- FEZ1 (fasciculation and elongation protein zeta 1)
- INA (internexin neuronal intermediate filament protein alpha)
- MRPS2 (mitochondrial ribosomal protein S2)
- MYRF (myelin regulatory factor)
- PTPRN2 (protein tyrosine phosphatase receptor type N2)
- RRAS2 (RAS related 2)
- SLC6A14 (solute carrier family 6 member 14)
